CRCGN016_MCF10A.TP53.M_24H:D21
Homo sapiens, Harmonizome dataset Carcinogenome Chemical Perturbation Carcinogenicity Signatures

acronycine 11.18 um perturbation at 24 h in MCF10A.TP53.M (Carcinogenome)

Set type: small molecule perturbation
Association: gene-small molecule perturbation associations by differential expression of gene following small molecule perturbation
Measurement: gene expression by L1000 assay

Increased expression (119):
PTGS2, MSRA, OXSR1, INPP4B, POLD4, TICAM1, SQOR, CORO1A, PKIG, TP53BP2, SYNGAP1, SOX4, MINDY1, LRP10, CHIC2, MVP, WIF1, TNIP1, HSPB1, CLDN7, GLRX, PCK2, KCNK1, BNIP3L, CDPF1,
DNAJB2, DUSP4, STAP2, ST6GALNAC2, PRSS8, CLDN4, LSR, EPHA2, IL1A, C2CD2, SLC6A14, MLLT11, HMOX1, SERPINB7, CAPN1, VGLL4, IL4R, LYRM1, IL1B, CCNG2, HBA1, CRCT1, TMBIM1, G0S2, FUT3,
CAP1, ACTN4, RELB, PTPN1, ACBD3, TSG101, NIT1, ERBB3, NFKBIA, TMEM265, MAPK3, TCEA2, F3, CCND3, MBOAT2, SERPINB8, AMOTL2, TMEM40, MFGE8, BCL10, TMEM132A, BHLHE40, PRSS22, SEMA3B, CLIC4,
USP6NL, CSNK1E, MELK, LCN2, RAB25, SERPINB1, CMTM6, KRT16, MARCHF5, ZC3H12A, MUC1, MYL12B, FOSL1, OCLN, BAG3, GPRC5A, DDIT4, EDEM1, ERO1A, FBRS, ARMCX3, CDH15, SERPINB2, TSPAN1, VPS37B,
TLE1, ITPKC, CHRNB1, GTPBP2, TM9SF2, GRAMD2B, PLAUR, EHD1, DCTN6, PLK3, ARHGEF5, HLA-A, STX4, DHRS1, STXBP2, BAX, PPP4C, ST14, CANT1

Decreased expression (167):
HMGCS1 HSPA1A ANKRD10 CCNB2 HOXA5 MSMO1 CYCS SLC5A6 SH3D19 MCM3 CDC45 INSIG1 TSEN2 HMG20B ZSCAN5A GRWD1 TMEM97 NCAPD2 PSRC1 LBR PSMG1 PARP1 NEIL3 UBR7 PARPBP
TSC22D3 HMGCR FDFT1 SOAT2 OIP5 NSDHL CDK4 SUV39H1 TAF5 PSIP1 PMM2 OAT NUP133 TIMELESS ECH1 DYRK3 WDR3 CBR1 POLE2 ACLY HSD17B11 POLR1G USP1 B4GAT1 NCAPH
BRCA1 CD320 POLR3B KIF20A INTS14 CDC6 NAT10 MYO19 TXNRD3 ENOX1 ZBTB24 GGCT DKC1 GALNT14 CLN6 AARSD1 KIF18A COA7 SGK1 ZKSCAN2 GALNT11 ACOD1 EXO1 TIPIN UNG
ZNF263 NOLC1 SHQ1 DPH2 MCMBP NUP85 MCM6 ISOC2 BLCAP SQLE TRAP1 STARD7 KIF14 CBR3 WDCP CENPA CCP110 NUP93 WASF3 AUNIP VAT1 ERCC6L TOP2A NUDT9 NCAPD3
ICE2 PIMREG ASCC3 COLGALT1 SMYD3 ARHGAP11A CDCA4 FOXRED2 ALDOC PLXND1 TEX10 MPHOSPH9 NASP MPHOSPH10 CAMKMT KIF4A ANXA2 CPZ PARP2 RPGRIP1L AIFM1 ALG3 MRPS2 MIURF EXOSC5
DHX57 MAGEA12 SLC38A6 FEN1 TMX2 ZNF280D NT5DC2 COQ3 CHODL CDC7 UQCR10 TRAM2 MTHFD2 EIF3J CCNF SLC25A12 DNA2 BIRC5 FOXM1 SPC25 NDUFAF7 DUT EGFL6 TYW1 GINS2
MAGEB2 PUS1 RBL1 TTC28 DHODH MYBL2 OLFML1 KIAA0586 SCARB1 TUBGCP5 GINS3 TUBGCP4 CHAF1A COL16A1 TCERG1 COMMD9 POLR1B
